Gene set: 7b-cis
Species: Homo sapiens
Database: Harmonizome dataset LINCS L1000 CMAP Chemical Perturbation Consensus Signatures
Set type: small molecule perturbation
Association: gene-small molecule associations by differential expression of gene following small molecule perturbation
Measurement: gene expression by L1000 assay

Increased expression (9):
HMOX1, CBR3, HSPA1A, TXNRD1, AKR1C1, GCLM, AKR1C2, HSPA8, ABHD4

Decreased expression (1):
TIPARP
